Gene list: Improved Functionality Adoptively Transferred GSE118748 1
Species: Mus musculus
Database: Enrichr library RNAseq Automatic GEO Signatures Mouse
Study: GSE118748
Set type: genes differentially expressed between conditions of a GEO RNA-seq study

Up-regulated or higher (250):
Pak4, Cnn3, 5031439G07Rik, Scd2, Ints1, Adi1, Dhcr7, Nsdhl, Smad5, Skp2, Mbd3, Stard4, Tspan9, Mrpl12, Adamts20, Trim37, Mmgt1, Nup205, Hsd17b12, Kyat3, Anapc7, Hycc2, Noct, Rnd2, Idh2,
Mindy2, Adgrl2, Hs3st1, Cyb5b, Rdh11, Nopchap1, Abcd3, Tjp2, Sgo2a, Lima1, Gna11, Bub1, Rangap1, Gm4631, Tspan10, Wdr6, Megf6, Srebf2, Slfn9, Rrm2, Ranbp17, Gtf2e2, Sema6d, Trak2, Ect2,
Thsd7a, Cyp51, Cdca7l, U2af1, Zfp575, Nup133, Rev3l, Smpd1, Scrib, Lss, Slc35b4, Tet1, Ilf2, Tubg1, Gps1, Iffo2, Dhcr24, Pitrm1, Tlcd3a, Gm4735, Msmo1, Sf3a1, Tceal9, GM9864, Evc,
Cdk1, Nectin3, Celsr2, Adgra3, Cep135, Ca14, Acsl3, Slc39a10, Daam2, Atad2, Wsb2, Cdk16, Otud1, Wdr31, Arhgap32, Prickle1, Fndc3c1, Vegfb, Hsd17b7, Gsta5, Dzip3, Dusp19, Hsph1, Ccdc85c, Metrn,
Chaf1a, Hadhb-ps, Dnph1, Atp6v0a1, Kpna2, Bri3bp, Tuba1a, Taf2, Sipa1l3, Tpm1, Trim28, Wdr90, Syngr1, Mlf2, Abca12, Troap, Get1, Tmem97, Ercc6l, Cdk15, Prex2, Sqle, Tob2, Tmem184c, Agpat5,
Ppp1cc, Mcm2, Glod4, Prim2, Acly, Fads2, Uap1l1, Utp14b, Dcbld2, Ipo9, G2e3, Acat2, Als2, Ankrd13b, Pbx3, Cyb5a, Tnfaip1, Cdk2, Mvk, Magi1, Nfia, Sf3b3, Ube2s, Ano3, Eftud2,
Mns1, Lrrtm2, Rapsn, Cip2a, Dhrs2, Fasn, Obsl1, Nup35, Hsf4, Prc1, Ldlrad3, Kif24, Actr1b, Anln, Fermt2, Foxk2, Gxylt2, Insig1, Ints8, Prpsap1, Fbln1, FUT10, Cers1, Enpep, Otud6b,
Atp5mj, Gas2l3, Noa1, Specc1, Fdft1, Spsb4, Fkbp4, Gcat, Oxct1, Rapgef2, Gpr143, Selenoh, Hlf, Bhlhe41, Patj, Dbi, Idi1, GM10040, Cep89, Xpnpep1, Fanca, Rad18, Afdn, Rab3gap1, Slc38a6,
Mgll, Sc5d, Gsta4, Pdp2, Rarb, Hmgcr, Tmem41b, Pbdc1, Mrs2, Nudt16l1, Aacs, Abcb6, Art5, Brca1, Hmgn1, Bend6, Nadk2, Tsen34, Akt1, Lrp8, Fdps, Kirrel1, Psmd1, L3mbtl2, Lmo7,
Elovl6, Mapk8ip1, Foxm1, Tmem51, Hmgcs1, Ldlr, Fads1, Mvd, Hmx2, Peg10, Eefsec, Fmr1, Fbxl19, Pank3, Nckap5l, Pcyt2, Cinp, H2-T27, Cnot6, Galc, Map3k11, Cpeb1, Axin2, Pcsk9, Tbx19

Down-regulated or lower (250):
Ablim1, Acot11, Acox2, Adam19, Adam8, Adamts4, Adgrb1, Ahnak, Akap13, Akna, Ankrd44, Anpep, Anxa6, Aopep, Apobr, Aqp9, Arg1, Arid5a, Ass1, Atp1a3, Atp6v0d2, Atp8b4, B4galnt1, Baiap2, Bcl2,
Bcl2l1, Bspry, Ca4, Ca6, Cadm4, Capg, Cblb, Ccdc88c, Ccl2, Ccl6, Ccl7, Ccl9, Ccr1, Cd47, Cd82, Cd8a, Cdk6, Cdkn1a, Cdkn2a, Celsr1, Chadl, Chd7, Chsy1, Cish, Clec7a,
Col6a5, Coro2a, Coxfa4l3, Cp, Csf2rb, Csf2rb2, Cst7, Ctnnd2, Ctsl, Cytip, Def6, Dennd2d, Dhrs9, Diaph1, Dnah8, Dock10, Dock2, Dock8, Dock9, Dok2, Dop1b, Edaradd, Eeig1, Elf1, Endod1,
Eomes, Errfi1, Esyt1, F10, F2rl2, F7, Fam107b, Fam169b, Fblim1, Fgfrl1, Fhl2, Fmnl1, Fnbp1, Furin, Galnt7, Rgs16, Glipr2, Gm10521, Gm12481, Gm15459, Gm26920, Gm2a, Gramd1b, Gse1, Gsto1,
Gvin-ps6, Gvin2, Gzma, Gzmb, H1f2, H2-K1, H2-M2, H2-Q7, H2bc4, H6pd, Havcr2, Hip1, Hsd11b1, Ifitm1, Il12rb2, Il13, Il2ra, Il2rb, Il7r, Impdh1, Itgb7, Itk, Itpr3, Jak1, Jak3,
Jaml, Junb, Jund, Kcnn4, Klf13, Klf6, Klrc1, Lck, Lef1, Leprotl1, Lgals3, Lhfpl2, Loxl4, Lrp12, Lrrk1, Lta, Ltb4r1, Ly6c2, Malt1, Mapkapk3, Matk, Mcoln2, Mlxip, Mmp12, Mpzl3,
Myb, Myo18a, Myof, Nabp1, Naga, Nefh, Nfil3, Niban1, Niban2, Nkg7, Os9, Padi2, Pag1, Parp4, Parvg, Pdcd1lg2, Pdcd4, Per2, Ggt1, Phyhd1, Piga, Pik3cd, Pim1, Pla2g7, Plaur,
Plec, Plp2, Podnl1, Pold4, Ppp1r15a, Prf1, Prg2, Prkca, Prmt2ip, Prss16, Psd4, Pstpip1, Ptpn7, Qpct, Rab37, Rasgrp1, Rbpj, Rcsd1, Resf1, Retnla, Rexo5, Rgs3, Rhof, Rnase2a, Rpl17,
Rpl36a, Rps20, Rps23, Rps24, Runx2, Runx3, S100a4, Sdc4, Sdr39u1, Sema4d, Serpinb9b, Sfxn3, Spp1, Sh3kbp1, Shank1, Slc1a5, Slc44a2, Slc66a3, Slc7a2, Slco4a1, Smap2, Smim24, Soat2, Srgap3, Srgn,
Sulf2, Syne3, Synpo, Sytl3, Tafa3, Tarm1, Tfec, Themis, Tmem154, Tnfaip2, Tnfrsf11b, Tnfrsf4, Tnfsf14, Tpt1-ps3, Traf3ip3, Trbc2, Trbv13-1, Txk, Ugcg, Unc13d, Wipf1, Xbp1, Xlr4c, Xylt1, Zmiz1
